Organism: Homo sapiens
Source: Enrichr library LINCS L1000 Chem Pert
Set type: genes differentially expressed after treatment with a drug or compound
Resource: https://clue.io/

Up-regulated or higher (61):
- ABI2 (abl interactor 2)
- ABL1 (ABL proto-oncogene 1, non-receptor tyrosine kinase)
- AP3S2 (adaptor related protein complex 3 subunit sigma 2)
- APOE (apolipoprotein E)
- ARHGAP28 (Rho GTPase activating protein 28)
- ARHGAP33 (Rho GTPase activating protein 33)
- ATP6V0A1 (ATPase H+ transporting V0 subunit a1)
- ATXN10 (ataxin 10)
- BATF (basic leucine zipper ATF-like transcription factor)
- BAX (BCL2 associated X, apoptosis regulator)
- C2orf68 (chromosome 2 open reading frame 68)
- CA12 (carbonic anhydrase 12)
- CACNA1D (calcium voltage-gated channel subunit alpha1 D)
- CACYBP (calcyclin binding protein)
- CALM1 (calmodulin 1)
- CASKIN2 (CASK interacting protein 2)
- CASP6 (caspase 6)
- CBFA2T2 (CBFA2/RUNX1 partner transcriptional co-repressor 2)
- CDK2 (cyclin dependent kinase 2)
- CDV3 (CDV3 homolog)
- CEP104 (centrosomal protein 104)
- CFAP45 (cilia and flagella associated protein 45)
- CHRDL1 (chordin like 1)
- CIZ1 (CDKN1A interacting zinc finger protein 1)
- CLASP2 (cytoplasmic linker associated protein 2)
- CLCN7 (Cl-/H+ antiporter 7)
- CLPX (caseinolytic mitochondrial matrix peptidase chaperone subunit X)
- CLTA (clathrin light chain A)
- CR2 (complement C3d receptor 2)
- CRISP3 (cysteine rich secretory protein 3)
- CRK (CRK proto-oncogene, adaptor protein)
- CTF1 (cardiotrophin 1)
- DCAF11 (DDB1 and CUL4 associated factor 11)
- DLGAP4 (DLG associated protein 4)
- DNAJC9 (DnaJ heat shock protein family (Hsp40) member C9)
- DSG2 (desmoglein 2)
- DTL (denticleless E3 ubiquitin protein ligase adapter)
- DUSP7 (dual specificity phosphatase 7)
- EIF3A (eukaryotic translation initiation factor 3 subunit A)
- EP300 (EP300 lysine acetyltransferase)
- EP400 (E1A binding protein p400)
- GHR (growth hormone receptor)
- GMNN (geminin DNA replication inhibitor)
- GNB5 (G protein subunit beta 5)
- GPER1 (G protein-coupled estrogen receptor 1)
- GPR12 (G protein-coupled receptor 12)
- HBB (hemoglobin subunit beta)
- HTR3A (5-hydroxytryptamine receptor 3A)
- IFT122 (intraflagellar transport 122)
- KANSL1L (KAT8 regulatory NSL complex subunit 1 like)
- MACIR (macrophage immunometabolism regulator)
- MCOLN1 (mucolipin TRP cation channel 1)
- MSH6 (mutS homolog 6)
- NAXD (NAD(P)HX dehydratase)
- NOTCH1 (notch receptor 1)
- PMAIP1 (phorbol-12-myristate-13-acetate-induced protein 1)
- PTK2B (protein tyrosine kinase 2 beta)
- RPL39L (ribosomal protein L39 like)
- RTN3 (reticulon 3)
- S100A13 (S100 calcium binding protein A13)
- SMC1A (structural maintenance of chromosomes 1A)

Down-regulated or lower (26):
- ADAM17 (ADAM metallopeptidase domain 17)
- ARHGEF2 (Rho/Rac guanine nucleotide exchange factor 2)
- ARID5B (AT-rich interaction domain 5B)
- ATG4A (autophagy related 4A cysteine peptidase)
- BCLAF1 (BCL2 associated transcription factor 1)
- CALM1 (calmodulin 1)
- CCDC25 (coiled-coil domain containing 25)
- CCNF (cyclin F)
- CD33 (CD33 molecule)
- CD8B (CD8 subunit beta)
- CHCHD7 (coiled-coil-helix-coiled-coil-helix domain containing 7)
- CHRNG (cholinergic receptor nicotinic gamma subunit)
- COL6A1 (collagen type VI alpha 1 chain)
- COPZ1 (coat protein complex I subunit zeta 1)
- CYLD (CYLD lysine 63 deubiquitinase)
- DHDDS (dehydrodolichyl diphosphate synthase subunit)
- EPB41L1 (erythrocyte membrane protein band 4.1 like 1)
- GNL3LP1 (G protein nucleolar 3 like pseudogene 1)
- H3C11 (H3 clustered histone 11)
- HADHA (hydroxyacyl-CoA dehydrogenase trifunctional multienzyme complex subunit alpha)
- KCTD5 (potassium channel tetramerization domain containing 5)
- LHCGR (luteinizing hormone/choriogonadotropin receptor)
- NOP14-AS1 (NOP14 antisense RNA 1)
- PTMA (prothymosin alpha)
- WWC2 (WW and C2 domain containing 2)
- XBP1 (X-box binding protein 1)

Set: CPC001 HA1E 24H-gbr 13069 dihydrochloride-10.0
